Organism: Homo sapiens
Source: Enrichr library LINCS L1000 Chem Pert
Set type: genes differentially expressed after treatment with a drug or compound
Resource: https://clue.io/

Up-regulated or higher (43):
- ANKRD26 (ankyrin repeat domain 26)
- CA4 (carbonic anhydrase 4)
- EHMT1 (euchromatic histone lysine methyltransferase 1)
- DEFB1 (defensin beta 1)
- DUSP22 (dual specificity phosphatase 22)
- BRD3OS (BRD3 opposite strand)
- RELB (RELB proto-oncogene, NF-kB subunit)
- SLC25A46 (solute carrier family 25 member 46)
- OR10J1 (olfactory receptor family 10 subfamily J member 1)
- ABR (ABR activator of RhoGEF and GTPase)
- YME1L1 (YME1 like 1 ATPase)
- JAG2 (jagged canonical Notch ligand 2)
- GART (phosphoribosylglycinamide formyltransferase, phosphoribosylglycinamide synthetase, phosphoribosylaminoimidazole synthetase)
- CCNA2 (cyclin A2)
- CAP2 (cyclase associated actin cytoskeleton regulatory protein 2)
- TAX1BP1 (Tax1 binding protein 1)
- CSTF1 (cleavage stimulation factor subunit 1)
- JPT2 (Jupiter microtubule associated homolog 2)
- FUBP1 (far upstream element binding protein 1)
- RSU1 (Ras suppressor protein 1)
- ARFGEF1 (ARF guanine nucleotide exchange factor 1)
- ACOX3 (acyl-CoA oxidase 3, pristanoyl)
- FEV (FEV transcription factor, ETS family member)
- GNG5 (G protein subunit gamma 5)
- CCR9 (C-C motif chemokine receptor 9)
- MARS1 (methionyl-tRNA synthetase 1)
- ERG28 (ergosterol biosynthesis 28 homolog)
- BHLHE40 (basic helix-loop-helix family member e40)
- CAPN9 (calpain 9)
- IGF1R (insulin like growth factor 1 receptor)
- CASP10 (caspase 10)
- ENTREP3 (endosomal transmembrane epsin interactor 3)
- ADAP1 (ArfGAP with dual PH domains 1)
- QKI (QKI, KH domain containing RNA binding)
- EYA2 (EYA transcriptional coactivator and phosphatase 2)
- IGFBP1 (insulin like growth factor binding protein 1)
- HDAC6 (histone deacetylase 6)
- GRIK1 (glutamate ionotropic receptor kainate type subunit 1)
- L1CAM (L1 cell adhesion molecule)
- DNAH3 (dynein axonemal heavy chain 3)
- NTRK2 (neurotrophic receptor tyrosine kinase 2)
- AFF1 (ALF transcription elongation factor 1)
- ARID4B (AT-rich interaction domain 4B)

Down-regulated or lower (27):
- HAL (histidine ammonia-lyase)
- FGF18 (fibroblast growth factor 18)
- ARHGEF40 (Rho guanine nucleotide exchange factor 40)
- STAT5B (signal transducer and activator of transcription 5B)
- EIF4EBP1 (eukaryotic translation initiation factor 4E binding protein 1)
- GRN (granulin precursor)
- UBE3B (ubiquitin protein ligase E3B)
- PAFAH1B3 (platelet activating factor acetylhydrolase 1b catalytic subunit 3)
- CDKL5 (cyclin dependent kinase like 5)
- HMGCS1 (3-hydroxy-3-methylglutaryl-CoA synthase 1)
- INTS15 (integrator complex subunit 15)
- CDKN2D (cyclin dependent kinase inhibitor 2D)
- CD47 (CD47 molecule)
- COL11A2 (collagen type XI alpha 2 chain)
- AKT1 (AKT serine/threonine kinase 1)
- BDH2 (3-hydroxybutyrate dehydrogenase 2)
- CETP (cholesteryl ester transfer protein)
- PTPRC (protein tyrosine phosphatase receptor type C)
- C2 (complement C2)
- EED (embryonic ectoderm development)
- STIMATE (STIM activating enhancer)
- GP9 (glycoprotein IX platelet)
- UGDH (UDP-glucose 6-dehydrogenase)
- AQP1 (aquaporin 1 (Colton blood group))
- HTR2C (5-hydroxytryptamine receptor 2C)
- LAMP5 (lysosome associated membrane protein 5)
- EDF1 (endothelial differentiation related factor 1)

Gene list: CPC006 PC3 24H-mk-2206-10.0
